Gene list: CB-29-KG96_1uM
Species: Homo sapiens
Database: Harmonizome dataset NIBR DRUG-seq U2OS MoA Box Gene Expression Profiles
Description: Dose=1uM (Novartis)
Set type: drug perturbation
Association: gene-drug perturbation associations by differential expression of gene following drug perturbation
Measurement: gene expression by RNA-seq

Increased expression (19):
LSM7, TUBB, MAGED1, LMNA, ATP5ME, GPS1, NDUFA11, KRT81, AP2S1, RSL1D1, RHOG, CDC20, ZNF740, TRMT112, SSR4, RPL28, TMEM258, DTYMK, MORF4L2

Decreased expression (3):
RPL4 POTEF NCBP2AS2
